# BRD-K37403152

Organism: Homo sapiens
Source: Harmonizome dataset LINCS L1000 CMAP Chemical Perturbation Consensus Signatures
Set type: small molecule perturbation
Association: gene-small molecule associations by differential expression of gene following small molecule perturbation
Measurement: gene expression by L1000 assay

Increased expression (47):
- CYCS (cytochrome c, somatic)
- TGFB3 (transforming growth factor beta 3)
- ZNF589 (zinc finger protein 589)
- LRCH1 (leucine rich repeats and calponin homology domain containing 1)
- KRT84 (keratin 84)
- MYOZ3 (myozenin 3)
- ZBTB18 (zinc finger and BTB domain containing 18)
- SIRT3 (sirtuin 3)
- CHAT (choline O-acetyltransferase)
- CKMT2 (creatine kinase, mitochondrial 2)
- C1orf21 (chromosome 1 open reading frame 21)
- LUZP4 (leucine zipper protein 4)
- TRAT1 (T cell receptor associated transmembrane adaptor 1)
- SLC5A7 (solute carrier family 5 member 7)
- MTMR10 (myotubularin related protein 10)
- COL4A4 (collagen type IV alpha 4 chain)
- NGRN (neugrin, neurite outgrowth associated)
- RUBCNL (rubicon like autophagy enhancer)
- MDM2 (MDM2 proto-oncogene)
- CCDC177 (coiled-coil domain containing 177)
- PASK (PAS domain containing serine/threonine kinase)
- OR10J1 (olfactory receptor family 10 subfamily J member 1)
- KLHL28 (kelch like family member 28)
- SCAF4 (SR-related CTD associated factor 4)
- P2RY10 (P2Y receptor family member 10)
- RNF8 (ring finger protein 8)
- TRHR (thyrotropin releasing hormone receptor)
- KANSL3 (KAT8 regulatory NSL complex subunit 3)
- PMCH (pro-melanin concentrating hormone)
- ITGB1BP2 (integrin subunit beta 1 binding protein 2)
- AKAP3 (A-kinase anchoring protein 3)
- DZIP3 (DAZ interacting zinc finger protein 3)
- PPP1R17 (protein phosphatase 1 regulatory subunit 17)
- VEGFD (vascular endothelial growth factor D)
- FCF1 (FCF1 rRNA-processing protein)
- DDX3Y (DEAD-box helicase 3 Y-linked)
- SERPINB9 (serpin family B member 9)
- RALGPS2 (Ral GEF with PH domain and SH3 binding motif 2)
- GPR183 (G protein-coupled receptor 183)
- BUB1 (BUB1 mitotic checkpoint serine/threonine kinase)
- CCHCR1 (coiled-coil alpha-helical rod protein 1)
- CSRP3 (cysteine and glycine rich protein 3)
- SP4 (Sp4 transcription factor)
- CCR7 (C-C motif chemokine receptor 7)
- LRRC36 (leucine rich repeat containing 36)
- FRS2 (fibroblast growth factor receptor substrate 2)
- MVP (major vault protein)

Decreased expression (56):
MT2A, FCHO1, GP1BB, MATK, UNC13A, ANO10, CDH15, GALNT2, TREH, KRT3, CNPY4, LRP1, SSTR5, VNN1, TRIM17, AOC4P, HAMP, IGF2-AS, ZNF646, PPP3CA, YIF1A, SAMD14, RARRES1, MOK, APOA4,
CPNE1, RAPGEF3, DOCK3, ACOX1, CDHR2, FABP2, KCNQ1DN, DNAJC1, AKR1A1, ACVR2A, SLC29A3, DCTN2, FOLH1B, SETD1A, KRT17, P3H4, RFC5, PCDH1, H6PD, MARCO, ENTPD2, IQCC, SMAD6, SERGEF, TP53TG5,
RGP1, ASCC1, NPRL2, LTK, NKX6-1, JUP
